# CPC015 ASC 24H-flucloxacillin sodium-10.0

Organism: Homo sapiens
Source: Enrichr library LINCS L1000 Chem Pert
Set type: genes differentially expressed after treatment with a drug or compound
Resource: https://clue.io/

Up-regulated or higher (39):
AKIRIN2-AS1 AKR1A1 ALPK1 ARFGAP1 ARHGAP19 ASB4 ATG12 BAIAP2 BNC2 CAD CXCR4 EPS8 FAM234B GABRP GNL3L HSPA1A HUS1 IFNGR1 IL16 INHBE KAT7 KHDRBS3 KIAA0319L KIRREL1 LOC440434
MVB12B NOX1 NPBWR2 NPRL3 PNLIPRP2 PRY RARB RB1 STK39 TBC1D1 WASHC3 XK ZWILCH ZXDC

Down-regulated or lower (35):
- ABCA2 (ATP binding cassette subfamily A member 2)
- ADCK2 (aarF domain containing kinase 2)
- ALDH9A1 (aldehyde dehydrogenase 9 family member A1)
- ALDOA (aldolase, fructose-bisphosphate A)
- ASGR2 (asialoglycoprotein receptor 2)
- ASMT (acetylserotonin O-methyltransferase)
- ATP6V1D (ATPase H+ transporting V1 subunit D)
- B4GALT4 (beta-1,4-galactosyltransferase 4)
- B9D2 (B9 domain containing 2)
- BMP2K (BMP2 inducible kinase)
- CDHR1 (cadherin related family member 1)
- CEACAM5 (CEA cell adhesion molecule 5)
- CLEC1B (C-type lectin domain family 1 member B)
- DSP (desmoplakin)
- DYNC2LI1 (dynein cytoplasmic 2 light intermediate chain 1)
- EHD2 (EH domain containing 2)
- ELK4 (ETS transcription factor ELK4)
- G3BP1 (G3BP stress granule assembly factor 1)
- IGFBP2 (insulin like growth factor binding protein 2)
- IGFBP3 (insulin like growth factor binding protein 3)
- KCNK10 (potassium two pore domain channel subfamily K member 10)
- MFNG (MFNG O-fucosylpeptide 3-beta-N-acetylglucosaminyltransferase)
- NALF2 (NALCN channel auxiliary factor 2)
- PDIA6 (protein disulfide isomerase family A member 6)
- SNX11 (sorting nexin 11)
- ZNF839 (zinc finger protein 839)
- ZNF93 (zinc finger protein 93)
- ZNHIT1 (zinc finger HIT-type containing 1)
- ZNRF4 (zinc and ring finger 4)
- ZP2 (zona pellucida glycoprotein 2)
- ZRSR2 (zinc finger CCCH-type, RNA binding motif and serine/arginine rich 2)
- ZSCAN12 (zinc finger and SCAN domain containing 12)
- ZSCAN16 (zinc finger and SCAN domain containing 16)
- ZYX (zyxin)
- ZZEF1 (zinc finger ZZ-type and EF-hand domain containing 1)
